# guanethidine

Organism: Homo sapiens
Source: DSigDB
Evidence: expression signature from Connectivity Map microarrays

Down in MCF7 cells (3):
CPT1A, LYZ, SRGN
